Experiment: MECP2 KD MOUSE GSE47150 CREEDSID GENE 951 DOWN
Species: Mus musculus (genes given as human orthologs)
Database: ChEA3 benchmark signatures
Content: genes that go down after a single transcription factor is knocked out, knocked down or overexpressed (GEO study)

Genes (336):
ACKR1 ACOT7 ACTB ACTG1 ACTR3B AHCYL1 AK5 AKAP11 AKIRIN1 ALDH5A1 ALDOA ALDOC ANP32A AP2M1 APOE APP ARHGAP44 ARHGDIG ARL5A ARMCX3 ARPP21 ASNS ATF4 ATP1A1 ATP1A2
ATP1B1 ATP1B2 ATP5F1A ATP5F1B ATP5F1D ATP5MC3 ATP6V0B ATP6V0C ATP6V0E2 ATP6V1C1 ATP6V1F ATRAID AURKAIP1 B2M BAG1 BASP1 BEX1 BEX2 BEX3 BNIP3 BSG C1QL3 CACNA2D3 CADPS CALB1
CALB2 CALM1 CALM2 CALR CALY CAMK2B CAMK2N1 CAMK2N2 CBLN1 CCK CCN3 CCND2 CD81 CDC42SE2 CDH13 CDH2 CDIPT CDKN1A CELF5 CHAC1 CHCHD10 CHCHD2 CHCHD4 CHGB CHST1
CISD1 CKB CKMT1A CLDN25 CNTN1 COX4I1 COX5A COX6B1 COX7A2 CRYM CST3 CTSB CYP46A1 DBI DDN DIO2 DIRAS2 DMXL2 DNM1 DYNLT3 DZANK1 ECHS1 EFNB3 EGR1 EIF1B
EIF3C EIF4A2 ELMOD1 ENO2 EPS15 ERO1A FABP5 FADS1 FAM162A FAM81A FBXL16 FBXW7 FEM1B FGF13 FKBP1A FKBP3 FOS FSCN1 FTH1 GABARAPL1 GABRB1 GAD1 GAP43 GAPDH GATM
GDA GDE1 GDI1 GHITM GLUL GNG3 GOT1 GPM6A GPM6B GPX4 GSTM1 GSTM5 GUCY1B1 H2AZ1 HIGD1A HINT1 HK1 HMGCS1 HPCAL4 HPRT1 HSBP1 HSP90AA1 HTR2C IDH3A IDH3B
IDH3G IER3 IGFBP2 IGIP IGSF8 INTS6 ITM2C JPH4 KCNMB4 KIFAP3 KLF9 LARP4B LDHA LDHB LMO4 LSAMP MALAT1 MAP1B MAP1LC3A MAP2K1 MAP7D2 MAPK1 MAPK3 MDH1 MDH2
MDK METTL9 MFGE8 MIEN1 MIF MLF2 MMD MMD2 MPC1 MRFAP1 MRPS34 MSMO1 MT1A MT3 MTARC2 MYH10 NARS1 NAXE NCKAP1 NDRG2 NDRG4 NDUFA12 NDUFA9 NDUFB6 NDUFC1
NECAB1 NECAB2 NECAP1 NEDD4 NEGR1 NNAT NRGN NRN1 NRSN1 NRXN1 NUDT19 OAZ1 PAIP2 PCDH8 PCP4 PDCD5 PDXP PEBP1 PFKM PFKP PFN2 PGAM1 PGK1 PGP PGRMC1
PIGQ PLCXD2 PLPPR4 PLS3 PLXNC1 PNMA8B PPDPF PPIA PPM1E PPP1R3C PPP3CA PRDX3 PRKCB PSD3 PTMA PTTG1 RAB3C RAB6A RABAC1 RAPGEF2 RASGRF1 RBBP7 RBFOX1 RBFOX3 RBMXL1
RGS17 RGS4 RHEB RNF11 RNF187 RPL22L1 RRAS2 RTN1 SCG2 SCG3 SCOC SDHB SELENOM SELENOP SEPTIN7 SERPINE2 SERTM1 SGTB SHISA4 SLC16A2 SLC22A17 SLC25A1 SLC25A3 SLC25A4 SLC29A4
SLC2A3 SLC3A2 SLC41A2 SLC6A7 SLC7A3 SLCO1C1 SMIM13 SNAP25 SNCA SPARCL1 SPHKAP SPOCK2 SQLE SQSTM1 SRP19 SST STARD4 STMN2 SUMO1 SYN2 SYNJ1 TCEAL9 THRSP THY1 TIMM10
TIMM17A TMEM170B TMEM263 TMEM59L TMSB4X TMX2 TMX4 TPI1 TPPP TRAPPC2 TSC22D1 TSPAN13 TSPAN7 TTC9 TUBA1A TUBA4A TUBB2A TVP23B TXNDC17 UBE2E1 UBQLN2 UQCR11 UQCRC2 UQCRFS1 VAMP2
VDAC2 VDAC3 VGF VPS26B VSNL1 VSTM2L WASF1 WFS1 YWHAB ZCCHC12 ZCCHC18
